Set: BRD-K65741216
Species: Homo sapiens
Database: Harmonizome dataset LINCS L1000 CMAP Chemical Perturbation Consensus Signatures
Set type: small molecule perturbation
Association: gene-small molecule associations by differential expression of gene following small molecule perturbation
Measurement: gene expression by L1000 assay

Increased expression (62):
- FASTKD5 (FASTK mitochondrial RNA regulator 5)
- IDH3B (isocitrate dehydrogenase (NAD(+)) 3 non-catalytic subunit beta)
- KIF14 (kinesin family member 14)
- MKKS (MKKS centrosomal shuttling protein)
- ESF1 (ESF1 nucleolar pre-rRNA processing protein)
- VPS16 (VPS16 core subunit of CORVET and HOPS complexes)
- SPRED2 (sprouty related EVH1 domain containing 2)
- TLR4 (toll like receptor 4)
- IRF9 (interferon regulatory factor 9)
- ZBTB48 (zinc finger and BTB domain containing 48)
- SPEN (spen family transcriptional repressor)
- LZTS3 (leucine zipper tumor suppressor family member 3)
- SLA (Src like adaptor)
- DDRGK1 (DDRGK domain containing 1)
- CIAPIN1 (cytokine induced apoptosis inhibitor 1)
- VWA1 (von Willebrand factor A domain containing 1)
- GNMT (glycine N-methyltransferase)
- CARD9 (caspase recruitment domain family member 9)
- NID1 (nidogen 1)
- ATRN (attractin)
- PEX26 (peroxisomal biogenesis factor 26)
- SAMHD1 (SAM and HD domain containing deoxynucleoside triphosphate triphosphohydrolase 1)
- TOE1 (target of EGR1, exonuclease)
- GPATCH3 (G-patch domain containing 3)
- ALDH4A1 (aldehyde dehydrogenase 4 family member A1)
- LEPROT (leptin receptor overlapping transcript)
- GLYR1 (glyoxylate reductase 1 homolog)
- PLCL1 (phospholipase C like 1 (inactive))
- CNPY3 (canopy FGF signaling regulator 3)
- RPRD2 (regulation of nuclear pre-mRNA domain containing 2)
- NR1I3 (nuclear receptor subfamily 1 group I member 3)
- DNA2 (DNA replication helicase/nuclease 2)
- CHTOP (chromatin target of PRMT1)
- CORO7 (coronin 7)
- MAVS (mitochondrial antiviral signaling protein)
- TTC23 (tetratricopeptide repeat domain 23)
- CRNKL1 (crooked neck pre-mRNA splicing factor 1)
- CFP (complement factor properdin)
- HJURP (Holliday junction recognition protein)
- MKNK1 (MAPK interacting serine/threonine kinase 1)
- CD1E (CD1e molecule)
- SERPINA4 (serpin family A member 4)
- FBXL8 (F-box and leucine rich repeat protein 8)
- SLC39A1 (solute carrier family 39 member 1)
- DNAJC22 (DnaJ heat shock protein family (Hsp40) member C22)
- MTPAP (mitochondrial poly(A) polymerase)
- ADPGK (ADP dependent glucokinase)
- RXRB (retinoid X receptor beta)
- BST2 (bone marrow stromal cell antigen 2)
- PLEKHA8P1 (pleckstrin homology domain containing A8 pseudogene 1)
- CSNK2A1 (casein kinase 2 alpha 1)
- FRS2 (fibroblast growth factor receptor substrate 2)
- PRL (prolactin)
- UBIAD1 (UbiA prenyltransferase domain containing 1)
- STARD3 (StAR related lipid transfer domain containing 3)
- SOX13 (SRY-box transcription factor 13)
- HGFAC (HGF activator)
- MTMR9 (myotubularin related protein 9)
- CDS2 (CDP-diacylglycerol synthase 2)
- SLC23A2 (solute carrier family 23 member 2)
- ADAM23 (ADAM metallopeptidase domain 23)
- TUBA1B (tubulin alpha 1b)

Decreased expression (63):
MAP7 SCRN1 BANK1 PAX5 CLDN4 ESRP1 GRHL2 CLIC4 TMEM156 NUCB2 GDPD3 LRRC37A3 PCDHA2 ADCY2 B3GAT1 MYO1D RALGPS2 ZDHHC13 TAB2 NEBL SPINT1 STON1 NFATC3 ATP2C2 S100P
COXFA4L2 DSE CD79B EPOR SWAP70 STX7 ASCL1 MAN2B1 PGAP2 CD79A CALCR CLEC2D MATK ELF3 MARCKS FNDC11 TPBG EIF3F CPNE1 CACNG5 CCNB1 SIPA1L1 GNL3L L3MBTL1 CCN2
POU2AF1 SIRT3 EPS8L2 MCTP2 YWHAQ SF3B4 SKAP2 PTK6 SEPTIN11 IFT54 SLC37A1 TTC9 MNAT1
